Set: Tolazamide-1500 mg/kg in CMC-Rat-Kidney-1d
Species: Rattus norvegicus
Database: Enrichr library DrugMatrix
Set type: genes differentially expressed in rat or human cells and tissues after a compound
Resource: https://ntp.niehs.nih.gov/drugmatrix/

Up-regulated or higher (309):
Aard, Abi3bp, Abtb2, Acaa1b, Acaa2, Acadl, Acadm, Acly, Acox1, Acsl1, Acsl4, Acy1, Adh1c, Adora3, Agpat2, Ahcy, Akap4, Akr1b15, Aldh3a2, Alg2, Anp32a, Appbp2, Atp1a3, Atp5f1a, Atp5mc2,
Atp6v0b, Banf1, Barhl1, Bcap31, Bdh2, Bex3, Bhlhe40, Bri3, Btf3, Btg2, Bzw1, C1qbp, C1qc, Ca3, Cbs, Ccl6, Cd36, Cdo1, Cdv3l1, Ceacam9, Cebpd, Cfl1, Chgb, Chst10, Ciapin1,
Cidea, Cisd1, Cisd2, Cisd3, Clp1, Cotl1, Cp, Crem, Csrp1, Ctsc, Ctsd, Ctsf, Ctsl, Cxcl10, Cxcl12, Cyb5a, Cyp11a1, Cyp11b1, Cyp1a1, Cyp1b1, Cyp2e1, Dao, Dcn, Decr1, Dgat2,
Dgkg, Dlc1, Dmgdh, Dpp7, Dusp2, Ece1, Echs1, Eef1b2, Ehhadh, Emc3, Ephx2, Eps8, Etnk1, F3, Fabp4, Fads1, Fasn, Fat1, Fcgrt, Fhl1, Fmo1, Ftcd, Fth1, Fxr2, G6pc1,
Gadd45a, Gamt, Gc, Gclc, Gda, Gdf15, Gem, Gga3, Gja1, Glb1, Gldc, Glul, Gnmt, Gpha2, Gsta2, Guk1, Hacl1, Hadh, Hadhb, Hal, Herpud1, Hnrnpa1, Hoxa1, Hpn, Hrg,
Hrk, Hspa5, Hspa8, Hspe1, Htra1, Idh3g, Ifrd1, Igfbp2, Igfbp3, Igsf11, Il2rb, Inhbe, Inpp5b, Ivd, Jade1, Jun, Kcna2, Kcnk3, Kdelr1, Khk, Klf9, Pnp, Kmo, Kmt5a, Lage3,
Ldha, Ldhb, LOC120102456, Lrp1, Lypla2, Macrod1, Maf1, Mccc1, Mcrip2, Mfge8, Mfn1, Mgat3, Mgll, Mgp, Mmd2, Mmp2, Mrpl17, Mrps5, Mthfd2, Muc17, Mybpc1, Myo9a, Nat8f3, Ndfip1, Nherf1,
Nipsnap1, Nit1, Nlgn2, Nme3, Npm1, Nptxr, Nr0b2, Ntmt1, Olr1, Pabir1, Pah, Palm2akap2, Pbld1, Pccb, Pck1, Pdk2, Pecr, Per1, Perp, Pfdn2, Pgam1, Pgap6, Pgrmc1, Pigr, Pitrm1,
Plekhb2, Pnpla2, Pnrc1, Pold4, Popdc2, Ppp4r3a, Pqbp1, Prdx2, Prkar1a, Prodh1, Prph2, Prpsap2, Psma2, Psma4, Psmd2, Ptcd3, Pxmp4, Pyroxd2, Rab5if, Rack1, Rad23b, Rdh16, Retsat, RGD1561181, Rhoa,
Rin2, Rita1, Rmdn3, Rpl10, Rps10, Rps11, Rps17, Rps3a, Rps5, Rps8, Rraga, Rrp7a, RT1-Da, S100b, Sap30bp, Sat2, Scarb1, Scn4a, Sdcbp, Selenop, Serp1, Serping1, Serpini2, Sertad1, Sgta,
Slc22a1, Slc22a18, Slc25a25, Slc25a3, Slc25a30, Slc27a2, Slc3a1, Slc4a4, Slc6a18, Slc7a12, Slc7a7, Slco1a8, Slk, Smad5, Smim14, Smpd1, Snx3, Sod2, Spcs3, Spp2, Spsb1, Srrm2, Sts, Sult1a1, Tacr1,
Taldo1, Tceal9, Tes, Tfam, Tln2, Tmed10, Tmed2, Tmed9, Tmem176a, Tmem252, Tmem50b, Tnfsf12, Tnip1, Tns1, Top1, Tpp1, Tpt1, Tsc22d1, Txnip, Ube2b, Ubqln1, Ucp2, Ugdh, Upb1, Use1,
Vmp1, Vnn1, Vps25, Vps51, Wdr83os, Wls, Zfp354a, Zfp36, Zfp36l1

Down-regulated or lower (291):
Galnt11, Epcam, Lrpap1, Dram2, Calm3, Tbc1d10a, Rfk, Ndufs2, Map4k3, Adss2, Gchfr, Defb1, Rbis, Cdh1, Tcp1, Slc6a8, Tmpo, Nid2, Mif, Pts, Sft2d2, Tm9sf2, Aadat, Col4a5, Cltc,
Rbm39, Zfx, Hsd11b2, Slc5a1, Anxa1, Ndufb10, Pank4, S100a16, Stt3b, Ndufa5, Pcbp1, Uqcrh, Fuom, LOC302085, Ndrg1, Ybx1, Tnc, Col6a3, Ppp1r18, Fbh1, Hspa4, Nfe2l2, Tff3, Ip6k1, Src,
Sult1c2a, Dnaaf9, Spp1, Gstt3, Tmem183a, RGD1564906, Ezr, Cstb, Iah1, Osgin1, Mxd4, Chchd3, Kank1, Igfbp5, Lrp2, Nudt4, Cdc50a, Tspan3, Sparc, Acot9, Rbp1, Nf1, Mdh1, Dio1, Ccni,
Fundc1, HIST1H4B, Acsm2, Enpep, Pttg1ip, Txn1, Fahd2a, Abhd17c, Clcnka, L1cam, Capn1, G0s2, Dst, Slc7a9, Fbln5, Vegfa, Bkgd, Esd, Psmb3, Nnt, Hnrnpk, Eif5, Gdi2, Fxyd2, Egf,
PTHR1, Psat1, Rpl39, Anapc5, Eef2, Cycs, Hnmt, Crym, Sod1, Rps6, Slc19a1, Mrpl28, Rab11a, Cox7b, Dusp7, Rab29, Atp6v1a, Dync1li2, Hao2, HIAT1, Prelid1, Ran, Gclm, Nomo1, Ctnnal1,
Cryz, Apoe, Hand1, Emc10, Wbp2, Ibsp, Rps19, Apoo, Akr1a1, Rps20, Plekha1, Uqcrc2, Snn, Trim28, Ankmy2, Cpeb4, Mrps33, Zeb1, Lgals3bp, Mrpl53, Espn, Slc31a2, Picalm, Cwc27, Gspt1,
Alas2, Rnaset2, Flna, Mpc1, Pdia3, S100a13, S100a1, Mgat4b, Tuba1b, Hipk1, Rpl23, Prph, Arl2bp, Ppp2cb, Tbca, H1f0, Mtch2, Acss2, Comt, Pitpnb, Rpl12, Mdh2, Park7, Gstp1, Lactb2, Vdac3,
Lhpp, Faap24, Gbe1, Hsbp1, Igbp1, Adi1, Bckdhb, Klc1, Stmn1, Akr7a3, Ndufb11, Micos10, S100a4, Septin4, Anpep, Ccdc47, Gars1, Cmbl, Tgm2, Tpm4, Apcs, Grhpr, Atp5po, Slc22a12, Ivns1abp,
Atrnl1, Gatm, Calb1, Fst, Hmgn1, LOC103690178, Washc3, Ubl3, LOC690109, Furin, Prc1, Ubr7, Cd74, Ndufb8, Samm50, Cmpk1, Cdipt, Atp5mc1, Ranbp1, Ybx3, Psph, Commd6, Coro1b, Slc17a5, Ankrd10,
Snw1, Ankrd13c, Mat2b, Manba, Tmlhe, Anxa5, Pacc1, Umod, Sostdc1, Pnrc2, Cryab, Vdac2, Diaph1, Dusp3, Pcca, Ap2m1, Zfand6, Atp1b1, Fbp1, Kiaa1191, Dnpep, Wsb2, Dcxr, Bmal1, Ddc,
Nme2, Ndufv2, Znrf1, Ltbp4, Gpx3, Aldh6a1, Tmem97, Cltrn, Cxxc5, Abca2, Tmem256, Sdhd, Ppp1r1a, Sert1, Slc38a2, Rbpms2, Atp5f1c, Tubb4b, Msrb1, Arf4, Acat1, Rpl6, Nrep, Selenof, Mal2,
Chmp5, Akr1b1, Atp5pb, Ndufb5, Lyz2, Odc1, Capn7, Slc16a1, Krt7, Swi5, Slc29a3, Col4a1, Nudt7, Thada, C13h1orf116
